Ascomycin
Homo sapiens, Harmonizome dataset DeepCoverMOA Drug Mechanisms of Action

Link: https://pubchem.ncbi.nlm.nih.gov/compound/5282071
Set type: drug perturbation
Association: gene-small molecule associations by differential expression of gene following small molecule perturbation
Measurement: protein expression by mass spectrometry

High expression (97):
- PCSK9 (proprotein convertase subtilisin/kexin type 9)
- TNFSF9 (TNF superfamily member 9)
- LAPTM4A (lysosomal protein transmembrane 4 alpha)
- HMGCS1 (3-hydroxy-3-methylglutaryl-CoA synthase 1)
- MSMO1 (methylsterol monooxygenase 1)
- FDFT1 (farnesyl-diphosphate farnesyltransferase 1)
- TIMP2 (TIMP metallopeptidase inhibitor 2)
- SCD (stearoyl-CoA desaturase)
- ITM2B (integral membrane protein 2B)
- CLSTN1 (calsyntenin 1)
- IGFBP6 (insulin like growth factor binding protein 6)
- ITM2C (integral membrane protein 2C)
- NDFIP1 (Nedd4 family interacting protein 1)
- SERPINE1 (serpin family E member 1)
- HMGCR (3-hydroxy-3-methylglutaryl-CoA reductase)
- TMEM59 (transmembrane protein 59)
- MFGE8 (milk fat globule EGF and factor V/VIII domain containing)
- SQLE (squalene epoxidase)
- ACSS2 (acyl-CoA synthetase short chain family member 2)
- IDI1 (isopentenyl-diphosphate delta isomerase 1)
- ADM (adrenomedullin)
- TIMP1 (TIMP metallopeptidase inhibitor 1)
- LPIN1 (lipin 1)
- TNFRSF21 (TNF receptor superfamily member 21)
- TMEM263 (transmembrane protein 263)
- NDFIP2 (Nedd4 family interacting protein 2)
- CLU (clusterin)
- LGALS3BP (galectin 3 binding protein)
- PLAU (plasminogen activator, urokinase)
- STC2 (stanniocalcin 2)
- APP (amyloid beta precursor protein)
- APLP2 (amyloid beta precursor like protein 2)
- RNF130 (ring finger protein 130)
- LDLR (low density lipoprotein receptor)
- CST6 (cystatin E/M)
- SC5D (sterol-C5-desaturase)
- CPA4 (carboxypeptidase A4)
- ATG2A (autophagy related 2A)
- DHCR7 (7-dehydrocholesterol reductase)
- BLZF1 (basic leucine zipper nuclear factor 1)
- ALDOC (aldolase, fructose-bisphosphate C)
- SPINT2 (serine peptidase inhibitor, Kunitz type 2)
- LOXL2 (lysyl oxidase like 2)
- FGB (fibrinogen beta chain)
- MSLN (mesothelin)
- ERG28 (ergosterol biosynthesis 28 homolog)
- AREG (amphiregulin)
- GINM1 (glycosylated integral membrane protein 1)
- CST3 (cystatin C)
- TNFRSF10B (TNF receptor superfamily member 10b)
- CYP51A1 (cytochrome P450 family 51 subfamily A member 1)
- IGFBP2 (insulin like growth factor binding protein 2)
- SLC38A2 (solute carrier family 38 member 2)
- SUCO (SUN domain containing ossification factor)
- PFKFB1 (6-phosphofructo-2-kinase/fructose-2,6-biphosphatase 1)
- IL13RA1 (interleukin 13 receptor subunit alpha 1)
- MVK (mevalonate kinase)
- IFNGR1 (interferon gamma receptor 1)
- IL6ST (interleukin 6 cytokine family signal transducer)
- TMEM248 (transmembrane protein 248)
- PFKFB4 (6-phosphofructo-2-kinase/fructose-2,6-biphosphatase 4)
- MICB (MHC class I polypeptide-related sequence B)
- NEO1 (neogenin 1)
- NCOA4 (nuclear receptor coactivator 4)
- HSD17B7 (hydroxysteroid 17-beta dehydrogenase 7)
- LAMC2 (laminin subunit gamma 2)
- ACAT2 (acetyl-CoA acetyltransferase 2)
- BMP1 (bone morphogenetic protein 1)
- P4HA1 (prolyl 4-hydroxylase subunit alpha 1)
- HERPUD1 (homocysteine inducible ER protein with ubiquitin like domain 1)
- PDCD4 (programmed cell death 4)
- SERPINE2 (serpin family E member 2)
- C4BPA (complement component 4 binding protein alpha)
- HBB (hemoglobin subunit beta)
- PTPRS (protein tyrosine phosphatase receptor type S)
- UNC13C (unc-13 homolog C)
- COL13A1 (collagen type XIII alpha 1 chain)
- GJC1 (gap junction protein gamma 1)
- OAF (out at first homolog)
- SEC24D (SEC24 homolog D, COPII component)
- COL12A1 (collagen type XII alpha 1 chain)
- VSIR (V-set immunoregulatory receptor)
- HOXB9 (homeobox B9)
- LSS (lanosterol synthase)
- RNF149 (ring finger protein 149)
- OSMR (oncostatin M receptor)
- TMEM135 (transmembrane protein 135)
- GJB3 (gap junction protein beta 3)
- TNFRSF6B (TNF receptor superfamily member 6b)
- PTPRF (protein tyrosine phosphatase receptor type F)
- APOB (apolipoprotein B)
- LAMB3 (laminin subunit beta 3)
- KLK6 (kallikrein related peptidase 6)
- RABAC1 (Rab acceptor 1)
- MPZL2 (myelin protein zero like 2)
- SLC17A5 (solute carrier family 17 member 5)
- ADGRG1 (adhesion G protein-coupled receptor G1)

Low expression (100):
ZNF160, SDF4, NUCB1, TICAM2, SYN2, SDC1, NUCB2, PGBD1, GOLIM4, TMED4, NTHL1, ZDHHC13, SERPINC1, MANEAL, TMED3, QSOX2, KMT2B, TCTN3, MUTYH, DIPK1B, ZDHHC21, MAN1A2, LARGE2, C1GALT1, MYH13,
TMED2, TMED9, CDC25B, LMAN2, TMED10, CALU, GALNT5, SCARA3, LIAS, SLC61A1, ZDHHC17, FDX1, MTERF3, CDK5RAP1, RPUSD4, RNFT2, CHST14, ABHD13, MOCS1, DDX12P, MT-ND4, HTD2, C2CD3, DIPK1A, MTERF1,
TTC3, DDX11, MINPP1, FASTKD2, ALKBH7, SORT1, NF1, CHST12, MT-ND5, SLC35C1, CISD3, SLC35B2, MT-CO2, SDHB, CIAO3, TMED1, PLK1, LGMN, FOXRED2, AUNIP, EGFL7, B3GALNT1, FASTKD3, CHRNA5, MAN2A2,
CCNB1, COX7A2L, BPNT2, PGAP4, TM9SF3, GOLM2, PET100, CDC20, FECH, ODC1, METTL17, SGSH, NFE2L3, ANTKMT, NDUFB8, NDUFC2, DDX28, COX7A2, C1GALT1C1, B4GALT1, LTBP1, NTN1, PRDM16, ANKRD36C, PPIC
